Gene set: CPC005 HCC515 6H-vorinostat-10.0
Species: Homo sapiens
Database: Enrichr library LINCS L1000 Chem Pert
Set type: genes differentially expressed after treatment with a drug or compound
Resource: https://clue.io/

Up-regulated or higher (137):
- CPNE6 (copine 6)
- BNIP3 (BCL2 interacting protein 3)
- HNF4A (hepatocyte nuclear factor 4 alpha)
- CUL4A (cullin 4A)
- PRCP (prolylcarboxypeptidase)
- EDA (ectodysplasin A)
- NTRK2 (neurotrophic receptor tyrosine kinase 2)
- GTPBP8 (GTP binding protein 8)
- NPRL2 (NPR2 like, GATOR1 complex subunit)
- AKAP9 (A-kinase anchoring protein 9)
- AHCYL2 (adenosylhomocysteinase like 2)
- KANSL1L (KAT8 regulatory NSL complex subunit 1 like)
- NPR2 (natriuretic peptide receptor 2)
- CCDC59 (coiled-coil domain containing 59)
- ZNF586 (zinc finger protein 586)
- BMP15 (bone morphogenetic protein 15)
- P2RY2 (purinergic receptor P2Y2)
- AMDHD2 (amidohydrolase domain containing 2)
- GSTM1 (glutathione S-transferase mu 1)
- LHFPL6 (LHFPL tetraspan subfamily member 6)
- FAH (fumarylacetoacetate hydrolase)
- MIA2 (MIA SH3 domain ER export factor 2)
- BBX (BBX high mobility group box domain containing)
- COPS8 (COP9 signalosome subunit 8)
- CA5BP1 (carbonic anhydrase 5B pseudogene 1)
- KIF18B (kinesin family member 18B)
- APOE (apolipoprotein E)
- GOLGA2 (golgin A2)
- HUS1 (HUS1 checkpoint clamp component)
- KLK8 (kallikrein related peptidase 8)
- EHD4 (EH domain containing 4)
- GOLGA1 (golgin A1)
- STX1A (syntaxin 1A)
- RIPOR1 (RHO family interacting cell polarization regulator 1)
- GADD45A (growth arrest and DNA damage inducible alpha)
- DRP2 (dystrophin related protein 2)
- AKR1C2 (aldo-keto reductase family 1 member C2)
- PTPRO (protein tyrosine phosphatase receptor type O)
- ISOC1 (isochorismatase domain containing 1)
- ARL4C (ARF like GTPase 4C)
- MAP3K11 (mitogen-activated protein kinase kinase kinase 11)
- VCAM1 (vascular cell adhesion molecule 1)
- CA12 (carbonic anhydrase 12)
- FRS2 (fibroblast growth factor receptor substrate 2)
- DST (dystonin)
- ACTB (actin beta)
- CACNA1D (calcium voltage-gated channel subunit alpha1 D)
- ATP5MJ (ATP synthase membrane subunit j)
- ETAA1 (ETAA1 activator of ATR kinase)
- CEACAM3 (CEA cell adhesion molecule 3)
- TEDC2 (tubulin epsilon and delta complex 2)
- ENSA (endosulfine alpha)
- ITGA4 (integrin subunit alpha 4)
- ANGEL2 (angel homolog 2)
- FXYD5 (FXYD domain containing ion transport regulator 5)
- DAG1 (dystroglycan 1)
- APAF1 (apoptotic peptidase activating factor 1)
- CEP68 (centrosomal protein 68)
- PATJ (PATJ crumbs cell polarity complex component)
- ELP4 (elongator acetyltransferase complex subunit 4)
- C1orf35 (chromosome 1 open reading frame 35)
- PSEN1 (presenilin 1)
- CCNA1 (cyclin A1)
- CALM3 (calmodulin 3)
- FUT6 (fucosyltransferase 6)
- MCOLN1 (mucolipin TRP cation channel 1)
- RAB11FIP2 (RAB11 family interacting protein 2)
- CNKSR1 (connector enhancer of kinase suppressor of Ras 1)
- CCKBR (cholecystokinin B receptor)
- ALDH7A1 (aldehyde dehydrogenase 7 family member A1)
- CA14 (carbonic anhydrase 14)
- FBXO24 (F-box protein 24)
- BBIP1 (BBSome interacting protein 1)
- CREG1 (cellular repressor of E1A stimulated genes 1)
- HSPH1 (heat shock protein family H (Hsp110) member 1)
- APBA1 (amyloid beta precursor protein binding family A member 1)
- NPM3 (nucleophosmin/nucleoplasmin 3)
- ATN1 (atrophin 1)
- COCH (cochlin)
- IGHM (immunoglobulin heavy constant mu)
- PPP3R1 (protein phosphatase 3 regulatory subunit B, alpha)
- USP22 (ubiquitin specific peptidase 22)
- JAG2 (jagged canonical Notch ligand 2)
- PTPRC (protein tyrosine phosphatase receptor type C)
- EXOG (exo/endonuclease G)
- COPS7B (COP9 signalosome subunit 7B)
- ANKRA2 (ankyrin repeat family A member 2)
- CD93 (CD93 molecule)
- C9ORF38
- DNAH3 (dynein axonemal heavy chain 3)
- BRIP1 (BRCA1 interacting DNA helicase 1)
- CHRDL1 (chordin like 1)
- BTN2A2 (butyrophilin subfamily 2 member A2)
- C11orf71 (chromosome 11 open reading frame 71)
- NPM1 (nucleophosmin 1)
- FOSL2 (FOS like 2, AP-1 transcription factor subunit)
- PLS1 (plastin 1)
- NAXD (NAD(P)HX dehydratase)
- CPA2 (carboxypeptidase A2)
- MELK (maternal embryonic leucine zipper kinase)
- DSG2 (desmoglein 2)
- RELB (RELB proto-oncogene, NF-kB subunit)
- PAGR1 (PAXIP1 associated glutamate rich protein 1)
- HTR5A (5-hydroxytryptamine receptor 5A)
- ESRRA (estrogen related receptor alpha)
- CCNA2 (cyclin A2)
- RADX (RPA1 related single stranded DNA binding protein, X-linked)
- CLU (clusterin)
- CTNNA1 (catenin alpha 1)
- ATP6V0A2 (ATPase H+ transporting V0 subunit a2)
- KCNQ1 (potassium voltage-gated channel subfamily Q member 1)
- COL1A1 (collagen type I alpha 1 chain)
- CXCL10 (C-X-C motif chemokine ligand 10)
- ARHGAP28 (Rho GTPase activating protein 28)
- ITSN1 (intersectin 1)
- MLLT11 (MLLT11 transcription factor 7 cofactor)
- ITFG1 (integrin alpha FG-GAP repeat containing 1)
- CXCL11 (C-X-C motif chemokine ligand 11)
- GALR2 (galanin receptor 2)
- PHGDH (phosphoglycerate dehydrogenase)
- ERN1 (endoplasmic reticulum to nucleus signaling 1)
- GRK6 (G protein-coupled receptor kinase 6)
- TAF7L (TATA-box binding protein associated factor 7 like)
- CYP2E1 (cytochrome P450 family 2 subfamily E member 1)
- ITGA10 (integrin subunit alpha 10)
- ARID4B (AT-rich interaction domain 4B)
- CDKN2A (cyclin dependent kinase inhibitor 2A)
- AP1S2 (adaptor related protein complex 1 subunit sigma 2)
- ALG8 (ALG8 alpha-1,3-glucosyltransferase)
- HMOX1 (heme oxygenase 1)
- CAPN9 (calpain 9)
- CCDC144A (coiled-coil domain containing 144A)
- CCND2 (cyclin D2)
- PLXNA1 (plexin A1)
- H2AX (H2A.X variant histone)
- AKAP8L (A-kinase anchoring protein 8 like)
- CIB2 (calcium and integrin binding family member 2)

Down-regulated or lower (92):
- AASDHPPT (aminoadipate-semialdehyde dehydrogenase-phosphopantetheinyl transferase)
- ABCF2 (ATP binding cassette subfamily F member 2)
- ABHD2 (abhydrolase domain containing 2, acylglycerol lipase)
- ADSL (adenylosuccinate lyase)
- ALMS1 (ALMS1 centrosome and basal body associated protein)
- APOBEC1 (apolipoprotein B mRNA editing enzyme catalytic subunit 1)
- APOBEC3G (apolipoprotein B mRNA editing enzyme catalytic subunit 3G)
- ARHGAP25 (Rho GTPase activating protein 25)
- ARHGEF7 (Rho guanine nucleotide exchange factor 7)
- ARL3 (ARF like GTPase 3)
- ASGR1 (asialoglycoprotein receptor 1)
- ASMT (acetylserotonin O-methyltransferase)
- ASPN (asporin)
- ATP2B1 (ATPase plasma membrane Ca2+ transporting 1)
- ATP6V0E1 (ATPase H+ transporting V0 subunit e1)
- ATXN7L1 (ataxin 7 like 1)
- AUP1 (AUP1 lipid droplet regulating VLDL assembly factor)
- B3GALT1 (beta-1,3-galactosyltransferase 1)
- BAHCC1 (BAH domain and coiled-coil containing 1)
- BEND5 (BEN domain containing 5)
- BMP4 (bone morphogenetic protein 4)
- BMP7 (bone morphogenetic protein 7)
- BTBD8 (BTB domain containing 8)
- C9 (complement C9)
- CACNG2 (calcium voltage-gated channel auxiliary subunit gamma 2)
- CASP3 (caspase 3)
- CCHCR1 (coiled-coil alpha-helical rod protein 1)
- CCL22 (C-C motif chemokine ligand 22)
- CCNH (cyclin H)
- CDHR1 (cadherin related family member 1)
- CGGBP1 (CGG triplet repeat binding protein 1)
- CISD1 (CDGSH iron sulfur domain 1)
- CLDN7 (claudin 7)
- CRB1 (crumbs cell polarity complex component 1)
- CROCC (ciliary rootlet coiled-coil, rootletin)
- CTRL (chymotrypsin like)
- CYP2A7P1 (cytochrome P450 family 2 subfamily A member 7 pseudogene 1)
- CYTH1 (cytohesin 1)
- DAXX (death domain associated protein)
- DDX3X (DEAD-box helicase 3 X-linked)
- DDX43 (DEAD-box helicase 43)
- DEGS1 (delta 4-desaturase, sphingolipid 1)
- DMAC2L (distal membrane arm assembly component 2 like)
- DNAI2 (dynein axonemal intermediate chain 2)
- DUSP4 (dual specificity phosphatase 4)
- EIF3M (eukaryotic translation initiation factor 3 subunit M)
- ERAP1 (endoplasmic reticulum aminopeptidase 1)
- FAM107A (family with sequence similarity 107 member A)
- FAM120A (family with sequence similarity 120 member A)
- FBXL5 (F-box and leucine rich repeat protein 5)
- FBXO11 (F-box protein 11)
- FHL1 (four and a half LIM domains 1)
- FHL2 (four and a half LIM domains 2)
- FZD1 (frizzled class receptor 1)
- GARRE1 (granule associated Rac and RHOG effector 1)
- GDI2 (GDP dissociation inhibitor 2)
- GNA15 (G protein subunit alpha 15)
- GPR137 (G protein-coupled receptor 137)
- H3C8 (H3 clustered histone 8)
- HFE (homeostatic iron regulator)
- HLA-DMA (major histocompatibility complex, class II, DM alpha)
- HOPX (HOP homeobox)
- IFNA2 (interferon alpha 2)
- IL1A (interleukin 1 alpha)
- JADE2 (jade family PHD finger 2)
- JMJD6 (jumonji domain containing 6, arginine demethylase and lysine hydroxylase)
- JPT2 (Jupiter microtubule associated homolog 2)
- KBTBD2 (kelch repeat and BTB domain containing 2)
- KLF15 (KLF transcription factor 15)
- KNG1 (kininogen 1)
- KRT8P12 (keratin 8 pseudogene 12)
- LINC01565 (long independently transcribed non-coding RNA 1565)
- METRN (meteorin, glial cell differentiation regulator)
- MYCBP (MYC binding protein)
- NRTN (neurturin)
- NUP93 (nucleoporin 93)
- NUSAP1 (nucleolar and spindle associated protein 1)
- PCM1 (pericentriolar material 1)
- PHKB (phosphorylase kinase regulatory subunit beta)
- PIGV (phosphatidylinositol glycan anchor biosynthesis class V)
- RFX5 (regulatory factor X5)
- SGF29 (SAGA complex associated factor 29)
- SH3BP5 (SH3 domain binding protein 5)
- SMIM2 (small integral membrane protein 2)
- SMNDC1 (survival motor neuron domain containing 1)
- SPTAN1 (spectrin alpha, non-erythrocytic 1)
- STAT5B (signal transducer and activator of transcription 5B)
- TUBB6 (tubulin beta 6 class V)
- UTP25 (UTP25 small subunit processome component)
- XBP1 (X-box binding protein 1)
- ZBTB35 (zinc finger and BTB domain containing 35)
- ZNF821 (zinc finger protein 821)
